# CB-16-SY72_0.01uM

Organism: Homo sapiens
Source: Harmonizome dataset NIBR DRUG-seq U2OS MoA Box Gene Expression Profiles
Set type: drug perturbation
Association: gene-drug perturbation associations by differential expression of gene following drug perturbation
Measurement: gene expression by RNA-seq

Dose=0.01uM, Halofuginone, glutamyl-prolyl-tRNA synthetase inhibitor targeting EPRS1 (Novartis, 456390)

Increased expression (8):
- EIF4EBP1 (eukaryotic translation initiation factor 4E binding protein 1)
- APRT (adenine phosphoribosyltransferase)
- ANAPC11 (anaphase promoting complex subunit 11)
- GALP (galanin like peptide)
- HSPA1A (heat shock protein family A (Hsp70) member 1A)
- UPP1 (uridine phosphorylase 1)
- ATP6V0B (ATPase H+ transporting V0 subunit b)
- CSNK1E (casein kinase 1 epsilon)

Decreased expression (4):
S100A2, MAGED1, PHLDA1, KRT75

Link: https://pubchem.ncbi.nlm.nih.gov/compound/456390
